AB-16-HE44_1uM
Homo sapiens, Harmonizome dataset NIBR DRUG-seq U2OS MoA Box Gene Expression Profiles

Dose=1uM, 2-Aminobenzenesulfonamide, Carbonic anhydrase inhibitor targeting CA1, CA3, CA4, CA5A, CA8, CA11, CA5B, CA10 (Novartis, 72894)

Link: https://pubchem.ncbi.nlm.nih.gov/compound/72894
Set type: drug perturbation
Association: gene-drug perturbation associations by differential expression of gene following drug perturbation
Measurement: gene expression by RNA-seq

Increased expression (36):
- RPL37 (ribosomal protein L37)
- RPL38 (ribosomal protein L38)
- C19orf33 (chromosome 19 open reading frame 33)
- ELOB (elongin B)
- ROMO1 (reactive oxygen species modulator 1)
- RPS27 (ribosomal protein S27)
- RPL36 (ribosomal protein L36)
- TMA7 (translation machinery associated 7 homolog)
- RPL41 (ribosomal protein L41)
- POLR2F (RNA polymerase II, I and III subunit F)
- NDUFA11 (NADH:ubiquinone oxidoreductase subunit A11)
- RPLP2 (ribosomal protein lateral stalk subunit P2)
- RPL37A (ribosomal protein L37a)
- RPL35A (ribosomal protein L35a)
- MRPL14 (mitochondrial ribosomal protein L14)
- COX8A (cytochrome c oxidase subunit 8A)
- SSR4 (signal sequence receptor subunit 4)
- UBC (ubiquitin C)
- RPS29 (ribosomal protein S29)
- RPS7 (ribosomal protein S7)
- RPS26 (ribosomal protein S26)
- NDUFA9 (NADH:ubiquinone oxidoreductase subunit A9)
- ATP5ME (ATP synthase membrane subunit e)
- S100A2 (S100 calcium binding protein A2)
- MTLN (mitoregulin)
- TMEM258 (transmembrane protein 258)
- RPL31 (ribosomal protein L31)
- RPS21 (ribosomal protein S21)
- RPS14 (ribosomal protein S14)
- RPL35 (ribosomal protein L35)
- SHISA5 (shisa family member 5)
- PPDPF (pancreatic progenitor cell differentiation and proliferation factor)
- CYP4F2 (cytochrome P450 family 4 subfamily F member 2)
- GSTO1 (glutathione S-transferase omega 1)
- XAGE1A (X antigen family member 1A)
- NAA38 (N-alpha-acetyltransferase 38, NatC auxiliary subunit)

Decreased expression (33):
- NFKBIA (NFKB inhibitor alpha)
- NDN (necdin, MAGE family member)
- LRRC37B (leucine rich repeat containing 37B)
- COPA (coat protein complex I subunit alpha)
- MBNL1 (muscleblind like splicing regulator 1)
- RPL11 (ribosomal protein L11)
- TMEM11 (transmembrane protein 11)
- SLC25A17 (solute carrier family 25 member 17)
- TTC31 (tetratricopeptide repeat domain 31)
- CSTF1 (cleavage stimulation factor subunit 1)
- SMPD1 (sphingomyelin phosphodiesterase 1)
- PLAGL2 (PLAG1 like zinc finger 2)
- NR1D1 (nuclear receptor subfamily 1 group D member 1)
- HNRNPAB (heterogeneous nuclear ribonucleoprotein A/B)
- NRAS (NRAS proto-oncogene, GTPase)
- MAGEA11 (MAGE family member A11)
- TMEM43 (transmembrane protein 43)
- MAGEA8 (MAGE family member A8)
- MTMR12 (myotubularin related protein 12)
- FEN1 (flap structure-specific endonuclease 1)
- CNOT10 (CCR4-NOT transcription complex subunit 10)
- DPP3 (dipeptidyl peptidase 3)
- PCBP1 (poly(rC) binding protein 1)
- MYH9 (myosin heavy chain 9)
- NCBP1 (nuclear cap binding protein subunit 1)
- SQSTM1 (sequestosome 1)
- DHRS2 (dehydrogenase/reductase 2)
- RRM2 (ribonucleotide reductase regulatory subunit M2)
- TARDBP (TAR DNA binding protein)
- EFR3A (EFR3 homolog A)
- HDAC6 (histone deacetylase 6)
- POTEF (POTE ankyrin domain family member F)
- WASHC5 (WASH complex subunit 5)
